CPC019 PC3 24H-BRD-K74155249-10.0
Homo sapiens, Enrichr library LINCS L1000 Chem Pert

Set type: genes differentially expressed after treatment with a drug or compound
Resource: https://clue.io/

Up-regulated or higher (21):
DR1, LDHC, NPR2, DEFB1, L1CAM, SLC17A7, CYP2R1, KRIT1, RAB11FIP2, NRP2, C6orf62, DUSP3, APOA1, CDC42BPA, TLK1, ITGBL1, RAB3GAP2, IL17RC, HDC, NUBP2, CMPK1

Down-regulated or lower (15):
- C1GALT1 (core 1 synthase, glycoprotein-N-acetylgalactosamine 3-beta-galactosyltransferase 1)
- KEAP1 (kelch like ECH associated protein 1)
- ALDH9A1 (aldehyde dehydrogenase 9 family member A1)
- IQGAP1 (IQ motif containing GTPase activating protein 1)
- HDGFL3 (HDGF like 3)
- SOCS2 (suppressor of cytokine signaling 2)
- ALDOA (aldolase, fructose-bisphosphate A)
- ABL1 (ABL proto-oncogene 1, non-receptor tyrosine kinase)
- AK2 (adenylate kinase 2)
- TIMM17B (translocase of inner mitochondrial membrane 17B)
- IGF2BP2 (insulin like growth factor 2 mRNA binding protein 2)
- CLEC1B (C-type lectin domain family 1 member B)
- PSMC6 (proteasome 26S subunit, ATPase 6)
- DTNA (dystrobrevin alpha)
- UBE3B (ubiquitin protein ligase E3B)
